Organism: Homo sapiens
Source: Harmonizome dataset Tahoe Therapeutics Tahoe 100M Perturbation Atlas
Set type: drug perturbation
Association: gene-drug perturbation associations by differential expression of gene following drug perturbation
Measurement: gene expression by RNA-seq

Increased expression (100):
HSP90B1 HSPA5 IGFBP3 HNRNPU FNDC3B NAMPT NPM1 FTH1 TPT1 CTNNA1 SYNCRIP PABPC1 GPC6 VIM HSP90AB1 SBF2 XPO1 PARD3 WAC ANXA5 GIGYF2 DNER EEF2 SOD2 DERA
NUP58 SET CXCL8 ERO1A MYH9 SEC24A RPS8 CANX ANKRD36 BHLHE40 NPTN SNRNP200 NBAS SREK1 XRN2 TRIO HNRNPA1 ZCCHC7 BIRC3 AHNAK ZNF148 CUL3 RPL14 PRKDC PDE8A
HDLBP GARS1 ADAM17 PDIA3 MARCHF7 USP3 PSMD14 HSPA9 TOP2B ABL1 NDRG1 OLA1 ARHGAP21 UBE2E2 HBP1 GPR107 MATR3 EIF4G1 RPL7 SEC23A PTPN14 BAZ2A TPM4 PPIA TRIP12
THSD4 SEPTIN2 RNF216 HNRNPDL ARRDC3 LRRFIP2 ATP13A3 HNRNPH1 PIK3C3 RAB5A PRELID2 SMCHD1 TRPM7 COPA RAD23B SEC24D SSB MAP1B LCORL RNF145 COLEC11 ITSN2 ATL2 DYRK1A EIF1

Decreased expression (100):
GAPDH DST ANKRD28 SMYD3 LOC112694756 ERBIN MT2A ATM SMURF2 MACF1 IMMP2L TMSB10 YBX3 LDHA PHLDB2 CENPF CRIM1 TOP2A MBNL1 SLC38A2 RPLP1 OSMR FBXO11 NFE2L2 ZSWIM6
IGF2 RBM39 OSBPL8 ASAP2 NLK SSH2 CKAP2 CCNH MRE11 PHF20 N4BP2L2 PDE4D VDAC1 SERPINE2 ITGA2 NCEH1 CBFA2T2 CPNE1 RPL36 SCAPER ASPM IGF2BP2 ZKSCAN1 SAMD4A OSBPL6
ANKHD1 RAB1A PNRC1 ABL2 ANKRD12 NFAT5 BCAR3 HDAC9 DOCK4 ZC3HAV1 TPX2 UBR1 UACA RBMX RPL26 USP34 TXNIP NBEAL1 BCAS3 YAP1 EFL1 UGCG RDX LMO7 HIBADH
GOLGA4 TUBB4B MBNL2 RPS29 UBR3 DGKH PNISR ANLN DYNC1H1 KMT2A ATP2A2 FBXL7 CALM1 RAPGEF2 NF1 MAP3K14 ANGPTL4 NPC1 FBXL17 VMP1 NEDD4 CEP350 PRR11 CNKSR3 PPP6R3

Gene list: Belumosudil_SW 1271
Belumosudil perturbation in SW 1271 cell line (Tahoe Therapeutics)
